Organism: Homo sapiens
Source: Enrichr library LINCS L1000 Chem Pert
Set type: genes differentially expressed after treatment with a drug or compound
Resource: https://clue.io/

Up-regulated or higher (33):
- ADSS2 (adenylosuccinate synthase 2)
- AFF1 (ALF transcription elongation factor 1)
- ARHGAP28 (Rho GTPase activating protein 28)
- AURKA (aurora kinase A)
- BET1 (Bet1 golgi vesicular membrane trafficking protein)
- C6orf62 (chromosome 6 open reading frame 62)
- CASP10 (caspase 10)
- CBFA2T2 (CBFA2/RUNX1 partner transcriptional co-repressor 2)
- DBH (dopamine beta-hydroxylase)
- DNASE2 (deoxyribonuclease 2, lysosomal)
- ELAC2 (elaC ribonuclease Z 2)
- EPOR (erythropoietin receptor)
- ERLIN1 (ER lipid raft associated 1)
- FGFR4 (fibroblast growth factor receptor 4)
- HNF4G (hepatocyte nuclear factor 4 gamma)
- HOMER2 (homer scaffold protein 2)
- ITCH (itchy E3 ubiquitin protein ligase)
- ITPR1 (inositol 1,4,5-trisphosphate receptor type 1)
- LAMP2 (lysosome associated membrane protein 2)
- MAOA (monoamine oxidase A)
- MAPKBP1 (mitogen-activated protein kinase binding protein 1)
- NAXD (NAD(P)HX dehydratase)
- NOTCH1 (notch receptor 1)
- PCLAF (PCNA clamp associated factor)
- PTMA (prothymosin alpha)
- RBM48 (RNA binding motif protein 48)
- RRN3 (RNA polymerase I transcription factor RRN3)
- SIGLEC8 (sialic acid binding Ig like lectin 8)
- SPICE1 (spindle and centriole associated protein 1)
- SYK (spleen associated tyrosine kinase)
- ZNF407 (zinc finger protein 407)
- ZXDB (zinc finger X-linked duplicated B)
- ZXDC (ZXD family zinc finger C)

Down-regulated or lower (68):
A1CF ACTL7A ADAMTS7 ADCY2 AHCYL2 ALDH6A1 APC2 APMAP ARHGAP28 ATF7IP ATP2B3 B4GALT7 BCLAF1 CALU CALY CAPG CAPRIN1 CCDC15 CCKAR CDC14B CDKN2D CFAP410 CLINT1 CMAS COCH
COPS7B CRBN DCAF8 DKFZP434A062 EDA ENDOU ENPP1 GABRR2 GAL GINS1 GNA11 GNAT1 GPR161 GPX1 GUF1 HLA-DRA HOOK1 INHBE JADE2 KAZN LINC00652 MAGI1 MCFD2 MTCL1 NPM1
NR3C1 PDE4DIP PLCB3 PTPRJ REEP5 SESN1 SMNDC1 SNHG20 TACC2 TPI1 TRAM2 USP14 VIPAS39 WASHC3 ZSCAN12 ZSCAN16 ZYX ZZEF1

Set: CPC006 VCAP 6H-ym-155-0.31
